Organism: Homo sapiens
Source: Enrichr library LINCS L1000 Chem Pert Consensus Sigs
Set type: genes differentially expressed after treatment with a drug or compound
Resource: https://maayanlab.cloud/sigcom-lincs/#/Download

Up-regulated or higher (244):
SFTPB, CUX1, CUL1, FBN2, NISCH, COL4A2, MAGEB2, EML3, HMGB3, PGC, AKAP9, CREG1, ALG13, PHLDA2, KLHL41, COL4A1, MLPH, CHRNA1, EIF4G1, ACSL1, CKM, XAF1, PGGHG, C1QB, WASL,
TGM2, SRRM2, DSTN, MAPKAPK2, PLA2G2A, CCNL2, FGF9, PDLIM5, COL4A5, ACADVL, NAPA, EMP3, SUGP2, RABAC1, CD58, TTN, REEP1, SETBP1, CXCL13, COL4A6, GSTA4, LUC7L3, MYH3, TNNT1, PACSIN2,
HOXB2, HERC1, TRIO, DMPK, CIT, FASN, LGALS8, CHI3L1, MEOX2, REV3L, RIN2, SELENOP, NPIPB3, SLC4A2, TBCD, DGCR2, TNC, TGFBI, TMEM176B, LDOC1, PDE4DIP, YBX3, SASH3, FCER2, ME1,
TPSAB1, CA3, STAP1, HEATR1, PLXND1, MBOAT7, MYBPC1, BCHE, ZDHHC11, PON3, ZNF518A, NOTCH2NLA, CAMK1, ZKSCAN1, ACTN4, STAT6, CD163, SPON1, OPN3, ANGPT1, PHACTR2, EPHB2, PRMT1, PMP22, MAGED1,
LPCAT1, RRBP1, RHOBTB3, RTN2, SEMA4D, ANKRD36, BIN1, C1QA, SLC1A3, GSTP1, SOX11, TRIM28, KIF20A, CPSF4, PBXIP1, NUCB1, SRSF5, CD81, WSB1, PCNA, NAA15, MYL1, SLCO2B1, TNNI2, ALDH1A1,
NNMT, FIS1, CD55, GALNT11, KDELR1, CDK5RAP3, AKT1, MUC5B, AMDHD2, CCNB2, FKBP11, PNISR, MET, RBPJ, ABCC3, SRC, LGR4, PSMD3, CD53, ITGAL, SLC25A11, GALNT2, EXT1, ACIN1, ZNF22,
RAMP1, KIF5B, ABCC10, MAP7, SLC27A5, EXPH5, FZD2, DES, AMACR, CCDC86, RETREG1, SSX1, POLR2L, TMPRSS2, OGFOD3, PDLIM3, FAM3C, PAN2, KRT7, FUT9, MACF1, ZNF692, NDUFB2, GADD45G, NCOR2,
MICAL3, SCGB1A1, PILRB, TNNC2, P4HB, GSTT1, ITGB2, DAPK1, PALLD, TRAPPC3, TCF4, RHOH, UBE2S, CDK19, C4BPA, MYOF, PDHX, ZIC1, HCLS1, NXN, RBM6, PROCR, HOXB6, TIMM22, SFTPC,
C1QTNF3, GPR37, PCLAF, CD151, CD14, MKNK1, ALOX5AP, GRIA2, TRIP6, SFTPA2, EPB41L3, SFTPD, ADA, HMG20B, HPGDS, CDC34, DST, IKZF1, RHOA, CD320, PAXIP1, TCTA, SPP1, PTPRE, UBE3C,
A2M, TPSB2, HPGD, PRR5, SIGLEC1, ENPP2, STAB1, PLCB3, NT5DC2, RNASE1, LTBR, HOPX, RPL10, APOD, ACTC1, CP, GRAMD4, SNRNP70, ACACA

Down-regulated or lower (244):
MDK, CDH1, HCCS, BAMBI, KIF5C, FBXO21, MSH2, ARHGAP32, CXCL8, TFPI2, ACAT2, SMAP1, DOK5, NGRN, DKK1, AHCY, CDKN1A, ID1, EPCAM, TSPAN7, CXCL12, CCL20, SNAI2, GOLT1B, KRT13,
UBE2E3, HAT1, ERAP1, FABP1, PRPS2, BEX4, AK4, TRIM14, BEX1, NUP93, PRPF4, TCEAL2, PRKD3, NRN1, DNAJB1, BHLHE41, KLF2, DEFB1, RARRES1, CAB39, ALCAM, STAR, RAP1B, ARMCX1, STC1,
DLK1, MYBL1, LY75, EPB41L4B, CLC, GCH1, MT1HL1, CTNNAL1, DHRS2, CLDN10, FGFR3, ANXA3, RNF38, SERINC5, ALDOB, PDE4B, SGCE, ZNF423, THBS1, NAP1L3, CSTA, PDP1, MSMO1, OLFM4, MELK,
STAP2, GATM, NT5E, RIPK2, CASP4, IFNGR1, ZFAND1, ARMCX2, ACTR2, DNAJB4, HDAC9, PNMA1, DAXX, SERP1, PEG3, CA2, GALNT3, PLGRKT, ENPP1, B4GALT4, KLF3, OLFM1, E2F2, SSX2IP, TOB1,
TM9SF2, FZD6, STEAP1, ZW10, XPNPEP1, YWHAZ, CLEC2B, ARHGEF3, PPP2R2B, CYP1B1, ID3, PRKACB, JOSD1, S100A7, HSPA4, BCAS2, LCN2, PLPBP, NPTX2, RCAN1, FABP4, GCA, DKK3, THY1, MT1X,
MAP1LC3B, ROBO1, ERP44, ADD3, TPBG, HMGA1, G3BP2, POLR2K, ITGB1BP1, CHST15, IL6ST, RAB21, KYNU, CDC42, S100P, SLC35A3, ATP6V0B, CEBPB, SET, SORL1, CAMK2N1, TBPL1, MAFB, IQCK, CCN2,
FMO1, TGFA, PLA2G4A, RBP1, CAST, GNG5, NTRK2, ABHD5, MRPL18, G3BP1, THBS2, COLEC11, ALDOA, PSME1, ITGA6, ACKR3, NRAS, IGFBP5, MAL, IFRD2, UBQLN2, CDKN1B, NDN, ZNF217, CPE,
ADIRF, VTCN1, TSPYL5, TMEM50B, LBH, KRT23, PSMA5, DHRS3, AZIN1, LYN, PRKAR2B, TMEM47, EFCAB11, PDCD4, KRT5, CHAC1, PDE2A, NMI, GNG11, SLCO3A1, MT1H, ANXA1, LOX, ALDH3B2, FAM171A1,
SURF1, ODC1, TCEA1, ICAM2, PPP1R13B, TYRP1, MMD, CRABP1, ATRAID, SCML1, TRIM29, HOMER1, HSPH1, GSTM3, RPS6KA2, ZHX2, CBR3, TMT1A, GREM1, UBR7, ATF3, MMP1, PHKG2, JAG1, CRISP3,
LMO2, LEFTY1, ALB, BIRC3, G0S2, CMPK1, CHIT1, ATIC, TOMM34, CBFB, TBL1XR1, CEP57, EIF5A, ELF1, SERPINB5, PTX3, GRAMD2B, PPP1R16B, MARCKS

Set: Rupatadine
